Organism: Homo sapiens
Source: CM4AI KOLF21J CRISPRi Gene Perturbation Atlas, Harmonizome

Up-regulated genes (229):
AANAT ACAD11 ACOT6 ADAM2 ADGRF5 ADRA2A AKR7L ALKAL1 ALPK1 AMIGO1 ARHGAP36 ARHGEF9 ARL5C ASB15 ASXL3 B3GNT6 BBC3 BIRC3 BMP8B C10orf53 C16orf78 C18orf63 C8G CA11 CACNA1S
CAMK2B CCDC13 CCR3 CCR8 CD69 CDH11 CDHR5 CDK20 CFAP90 CHMP1A CHRD CIMIP5 CIMIP7 CLCN2 CLEC4D CNGA3 COL8A1 CPSF4 CSTA DDN DDX53 DENND4B DGKQ DHRS3 DIPK1C
DLL4 DMTN DNMT3L DYDC1 EREG EVI2A EYS EZHIP FETUB FKBP1A FLI1 FLRT3 FNTA FOXQ1 FOXR1 FUS FUT6 FXR2 GABRA6 GABRR1 GARIN4 GAS2L3 GPM6A GPR50 GPR61
GSG1L2 H1-6 H2BW2 H4C3 HIGD2B HLA-DPA1 HNF1B HORMAD1 ICE2 IFNAR2 IFNK IL10RB ISL2 ITGA10 ITGAL ITGBL1 IZUMO4 KIF14 KIF18B KLF2 KLK15 KLKB1 KRT17 KXD1 LBX2
LMNTD2 LOC112694756 LRRC43 LRRC66 LY6G6C LYZ MAGEE2 MAP1A MAP9 MEAF6 MEIKIN MISP MMP17 MOBP MSLN MTCH2 MUSTN1 MYH13 NAB1 NCBP2AS2 NKAPD1 NLRP5 NOL9 NOXO1 NPAP1
NPIPA8 NPIPB8 NPR3 NPY2R NR1H4 NRGN NSUN7 OFD1 OIT3 OR14A2 OR2B8 OR51A7 OR51B5 OR51G1 OR52A5 OR9Q1 OTC OTOF OTOGL PARP10 PCDHB1 PCDHGB4 PDZRN4 PGA3 PGAM1
PGAM4 PGC PLA1A PLA2G4E PMM1 POU4F1 PPP1R14D PRDX2 PRR15L PRRC2A PRSS57 RBBP8NL RGS8 RIMBP3C RNF185 RSPO3 SAMD11 SAMD5 SAP30 SCAMP5 SCRT1 SELP SEM1 SI SIVA1
SLC16A9 SLC17A8 SLC22A24 SLC26A4 SLC2A12 SLC32A1 SLC38A3 SMPD1 SNRPG SOST SP9 SPI1 SPIRE2 SPTBN4 ST8SIA5 STARD6 STRC STX1A SULT1C3 SUN3 SYNE3 SYNGR4 TAS2R13 TAS2R8 TBX1
TBX3 TBXT TCF21 TECRL TEX19 TEX48 TEX53 THBD TIFAB TIPARP TMEM100 TNNI2 TPSB2 TPTE TREM2 TSKS TTC22 UPP2 USHBP1 VCAM1 WNT11 WNT7B ZCCHC3 ZDHHC15 ZNF556
ZNF623 ZNF679 ZNF703 ZNF729

Silenced gene: ANKRD10
